# Atazanavir (sulfate)_SNU-423

Organism: Homo sapiens
Source: Harmonizome dataset Tahoe Therapeutics Tahoe 100M Perturbation Atlas
Set type: drug perturbation
Association: gene-drug perturbation associations by differential expression of gene following drug perturbation
Measurement: gene expression by RNA-seq

Atazanavir (sulfate) perturbation in SNU-423 cell line (Tahoe Therapeutics)

Increased expression (100):
SOD2, MYH9, TRIO, PDE10A, NAMPT, JMJD1C, FN1, ELL2, MSN, KCNMA1, UGCG, IGFBP3, IGFN1, FNDC3B, P4HA1, GOLGA4, LRRFIP1, EEF1A1, ATP13A3, AKAP12, CADM1, RND3, PABPC1, DST, RB1CC1,
HIF1A, NAV2, HDAC9, HIVEP2, OGA, AKT3, ADM, ARRDC3, PLOD2, USP9X, FMNL2, FNIP1, SPTBN1, HERC4, RBPJ, UBA6, MACF1, CDK19, SPAG9, FLNB, ZFAND3, MYOF, ATP2B1, GBE1, FOXO3,
ESYT2, WDFY1, YEATS2, SETD5, RAB7A, STC1, DSCAM, AFF4, RICTOR, MMP12, TENT5A, STAG2, GRIN2A, VMP1, ZNF292, KMT2E, TANC2, KYNU, NR3C1, OPTN, PRRC2C, RABGEF1, SNX9, KDM2A, MCL1,
RAB6A, ARFGEF3, PPARD, DLG1, NDRG1, RBM39, HELZ, CEP250, ERRFI1, IGF2BP2, SERINC1, SFTPA2, AKAP13, TAF15, CLTC, AFF3, SBF2, COL6A3, CSNK1A1, KMT2C, LPP, SMG1, PRELID2, LOXL2, KDM6A

Decreased expression (100):
GAPDH, IER3, FTL, TMSB10, VIM, RPS24, HLA-B, TPT1, RPL35A, SERPINE1, RPLP2, BICC1, MARCKS, TPM4, RPS3, MT2A, RPS12, ENO1, HSP90AA1, RPLP1, RPL23, HSPA5, THBS1, RPS8, GLIS3,
RPS4X, RPL19, IQCJ-SCHIP1, IFITM3, RPL36, DCBLD2, RPL12, POTEF, RPS23, RPS6, PTMA, RPL37A, PARP14, RPL11, HSP90AB1, RPL5, RPL31, STAT1, RPL38, RPS10, RPS21, IFIT2, TPM1, GNAS, HLA-A,
RPS14, RPL28, RPS20, TUBB, VDAC1, RPS25, LOC112694756, RRBP1, VCL, RPS19, FTH1, ACTG1, CENPF, ACSL4, RPL27A, RPL26, HMGB1, RPS29, RPL8, EGR1, HMGA2, IFIT3, UBB, RIGI, RPS2,
RPS15, CTSD, ANXA2, YWHAB, ANKRD1, RPL34, RPL27, TKT, RPS27A, IFIH1, RPL30, SRGN, RPLP0, EXT1, HLA-C, RPL35, GLIPR1, RPS13, COL1A2, RPL7A, LMNA, RPS16, RPL32, SAMD9, IFITM1
